Organism: Mus musculus
Source: Enrichr library Disease Perturbations from GEO
Set type: genes differentially expressed in disease samples or models against controls
Resource: http://www.ncbi.nlm.nih.gov/geo/

Up-regulated or higher (341):
Atp5po, Ywhag, H2-K1, H2-Eb1, Adissp, Lat, Actr3, Slc2a5, Col1a1, Pkm, H2bc4, Ndufs2, Rack1, Actc1, Pygl, Btg1, Eno1b, Rpl14-ps1, Lum, Cytl1, LOC665506, Psmb4, Ldhb, Hmgb2, Hnrnpa2b1,
Cd99, Rpl36al, Shisa5, Mid1ip1, Iglc3, Calr, Npc2, Selplg, Pom121, Rps9, Gnai2, Igh-VJ558, Gm10269, Gnb2, Ndufa11, Eif5a, Ppp1r3b, Crip1, Oaz1, Gapdh, Emg1, Tmem160, Plin2, Casq2, Smdt1,
Rabac1, Lgals3bp, Fabp5, Ppdpf, Spib, Pfkl, Trp53i11, Wfdc2, Scgb3a1, Psmc4, Igkv6-25, Rps7, Glycam1, Morf4l1, Hnrnpk, H2az1, Ank, Ctsz, LOC433053, Sod3, Sdhd, Rhob, Gmfg, Rpl7, Taldo1,
Itgb2, Mpc1, Clu, 3000002C10Rik, Ppp1ca, Prdx5, Pgd, Pltp, Ighg3, Prdx1, Tmod1, BC094435, Lyz2, Eif4g2, Uqcr11, Pfn1, Mpc2, Satb1, Cd5l, Ucp2, Mki67, Gm6756, Psmb9, Ppp4c, Tle5,
Oaz1-ps, Map1lc3a, Lamtor1, Serpinh1, Cyba, Hspa8, Ltbp4, Mfge8, Sbk1, Vcp, Ankrd1, Atp6v0c, Tnnt2, Sparc, Plac8, Atp5mk, Gpi1, Ighg, H1f2, Mybphl, Sgta, Ighg1, Igfbp4, Jchain, Igkv6-23,
Iglc2, Ifitm2, Rps18-ps6, Ndufs6, Myh6, Tcl1b3, Myoz2, H2bc13, Hadhb, Gm6402, H4c3, Uqcrc1, Tmem14c, Hsp90b1, Timm44, Gsn, Gpd1, Elovl3, Ly6e, Smpx, Txndc5, Slc2a4, Rac2, C4b, Reep5,
Mzb1, Lyz1, H2-Aa, Pcna, Irf8, Capns1, Rps10, Ltb, Rpl11, Rag1, Pik3cd, Arhgdia, Il2rg, Anxa2, Eef1a2, P4hb, Ndufs3, LOC100504949, Gvin1, Cd79a, Arhgdib, Ctsb, Agpat2, Ran, Hmgn2-ps1,
Anp32e, Myl4, LOC100503721, C1qb, C1qc, Reg3g, Igkv9-120, Ctnna1, Spp1, Calm1, Tcf7, Pgk1, Parm1, Drap1, Csrp3, Prss16, Sdhc, Igtp, Ifi27l2a, Msrb1, H2-Q7, Atf5, Cbr2, Gm12508, Morf4l1-ps1,
Bgn, Pou2af1, Ly6a, Morf4l2, Tnni3, Pln, Mgp, Erp29, Rpl35, Atp6v0e, Ctss, Gabarap, Cfl1, Ighg2b, Nudt4, Rpl34, Ifi47, Gm11847, Pdk2, Rplp1, LOC630855, Ifitm3, Hk2, Gm12481, Igkv12-46,
C1qa, Atp2a2, Pglyrp1, Tmsb10, Dgat2, Tecr, Stmn1, Swi5, Lbr, U2af2, Pdhb, Cd74, Rps6-ps2, Hadha, Septin9, Csrp1, Me1, Manf, Psmb5, Cdc34, Cyp2f2, Eif4a1, Dntt, Tpi1, Msn,
Tcap, Dbi, Tomm6, Bsg, Hmga1b, Cd79b, Thrsp, Cryab, Lcp1, Tmem256, H2-Ab1, E2f5, Vim, Coro1a, S100a11, H2ax, Nppa, Stard10, Phlda3, Ms4a1, Srsf9, Aplp2, Slc25a1, Bbln, GM19420,
Atp5pb, Sh3bgrl3, Igkv8-30, Dpt, Eif3k, Ifi27, Ndufa2, Scgb3a2, Sln, Nedd8, LOC381765, B2m, Fen1, Mybpc3, Cox6a2, Hspb7, Acot11, H2-DMb2, Thy1, Pgam1, Psme1, H2ac23, Cd8b1, Coro1b, Mpeg1,
Tapbp, Ptms, Sash3, Cebpa, Ndufb6, Psap, Rpl32, Cyp2a5, Scd2, Fhl2, Cox7a1, Myl2, Tnnc1, H3f5, Ctsd, Flna, Naa38, Arf1, Psmd3, Mdh1, Mlf2, Lgals9, Actg1, Srl, Dek,
Myl7, Ywhae, Ogdh, Ftl1, Iglv1, Comt, Acss2, Myl3, Selenow, Acly, Lsp1, Letmd1, Crip2, Psmb7, Cd52, Mup2

Down-regulated or lower (259):
Ttc28, Rpl23, Loricrin, Rpsa, Ech1, Cidec, Dstn, Cd1d1, Fdft1, Atp5f1d, Mbl2, Eif4ebp1, C1qbp, Pzp2, Tnnt3, Lrg1, Ndufa1, Defb4, Serpinc1, Mylpf, Tuba1b, Trf, Eci1, Malat1, Cidea,
Nckap1, Lgals1, Pah, Myh1, Eif4a2, LOC100048884, Rpl41, Hmgcs1, Fmo1, Ppia, Myh4, Apoc3, Th, Ybx3, Rpl13a, Cyp3a41b, Ndufs7, Higd1c, Fabp1, Apoc1, Slc6a2, Rps28, Lpl, Acaca, Rps15a,
Sult1a1, C3, Rps16-ps2, Idh3b, Rpl37a, Plaat3, Apoe, Slpi, Noct, Fnta, Mmd2, Stmn3, Cps1, Selenop, Adipoq, Qdpr, Fga, G0s2, Hadh, Lce1a2, Ptgr1, Pon1, Rps27rt, Asprv1, Gpx8,
Akap12, Ogn, H19, Mrpl39, Ndufv1, Krt13, Atp5f1c, Micos10, Slc1a5, Ppm1m, Rpl38, Mt4, B230337E12Rik, Sftpc, Slc27a2, Cox7a2, Fh1, Gc, Myh2, Sbsn, Rhoj, Adh1, Phb2, Npy, Rasd1,
Ndufb11, Ndrg4, Cyc1, Rpl23a, Bhmt, Hamp, Pnp, Hba-a2, Bag1, Rps14, Stmn2, Atp2a1, Tuba1a, Cox5b, Ppa1, Epas1, Gnmt, Tnni2, Actb, Ca3, Krtdap, Prph, Rpl27a, Serpina3k, Prnp,
Acsm3, Pabpc1, Ywhab, AY036118, Ubc, Fasn, Etfb, Decr1, Pdcd4, Plac9, Alb, Ero1a, Ckm, Etfdh, Arg1, Lce1h, Nop10, Apoa1, Irs1, Bnip3, Serpina1a, Ndufa13, Krt78, Mybpc2, Lce1d,
Fam25a, Adig, Pdk4, Chchd2, Snx17, Apoa2, Ttr, Pank3, Maob, Hspb6, Inmt, Sh3glb1, Gpx3, Lce3f, Ephx2, Pgrmc1, Acta1, Dbh, Ada, Lce1b, Krt4, Lce3a, Cox6b1, Idh1, Gm13363,
Myl1, Ptma, Gm16374, Calml3, Ambp, Rptn, Calm4, Plg, Hpx, Tnnc2, Uba52, Cyb5a, Aldh6a1, Myh7, Pdcd5, Uchl1, Rps27a, Acadl, Dmkn, Mup7, Ddc, Rhoq, Tlcd3a, Sprr1a, Adtrp,
Crls1, Bscl2, Pttg1, Pde3b, Gpam, Pam16, Rpl3, Plin5, Rpl26, Nme2, Ndufb3, Coxfa4, E430024C06RIK, Mgst1, Ndufs8, Mt1, Ghr, Cyp2e1, Rps15, Tpt1, Gm13430, Myot, Sprr2a1, Aco2, Sprr3,
Acsl1, Amy1, Hpd, Rpl39-ps1, Slc25a20, LOC100503055, Cox4i1, Actn3, Klf9, Rpl17, Cyp3a11, Elovl5, Ndufb9, Gm5805, Atad3a, Myh8, GM20253, Serpina1c, Lce3c, Crct1, Lce1a1, Pck1, Pfn2, Retn, Slc4a4,
Gm4076, Cnfn, Cfd, Mrpl30, Lce1c, Ppara, Cox6a1, Lce3b, Aldh3a1

Gene set: atherosclerosis DOID-1936 mouse GSE19286 sample 906
Study: GSE19286
